Set: Belinostat_A-172
Species: Homo sapiens
Database: Harmonizome dataset Tahoe Therapeutics Tahoe 100M Perturbation Atlas
Description: Belinostat perturbation in A-172 cell line (Tahoe Therapeutics)
Set type: drug perturbation
Association: gene-drug perturbation associations by differential expression of gene following drug perturbation
Measurement: gene expression by RNA-seq

Increased expression (100):
AKAP12 KCNMA1 CANX LOX SPTBN1 IGFBP3 FBN1 ABCA1 TRIO COL5A2 SLC39A11 LOXL2 ADAMTS6 NAV1 AHNAK FBXL7 AUTS2 RSAD2 SEPTIN9 THBS2 COPA RABGEF1 COL5A1 P4HB OGA
APP HDAC9 ANXA2 MAP1B FNDC3B COL8A1 TNIP1 AKT3 SOD2 ZEB1 ITGB1 ZEB2 HNRNPA2B1 TPM4 BNIP3L CDH13 DST MTR STAT1 EGFR HERC4 ANKRD36 BACE2 CACNA2D3 DLG1
YEATS2 PALM2AKAP2 ITSN2 GOLGA2 GFPT1 FNIP1 KLF7 LAMC1 ZC3HAV1 WDFY1 AGAP1 IQGAP1 SBF2 DIP2C PBX3 PODXL NAV2 MSI2 IGFN1 DSPP TTC3 SLC5A3 FBXO11 VEGFC HDLBP
KCNQ5 SP3 HIVEP2 SEMA5A C1D MBNL2 GPC6 SUCO RSF1 AFDN SFTPA2 ANO6 LDHA NCKAP1 DSCAM MSN EHBP1 MAP4 PRELID2 CDC42BPA DHRSX MYH9 RAB1A GDI2 AFF3

Decreased expression (100):
TMSB10 MT2A GAPDH HSPA5 HSP90AA1 PTMA S100A10 LMNA NDRG1 VIM MT1X TPT1 RPS6 RPL35A SPARC RPL23 CD44 RPLP2 RPS19 RPL36 ACTG1 RPL28 RPLP1 HLA-B CAVIN1
STC1 RPS8 RPL37A CALM2 RPS24 IFITM3 LOC112694756 RPL32 SERPINE1 RPS3 PABPC1 EXT1 RPL12 LGALS1 RPL26 RPL31 SLC38A1 ID1 RPL34 CALM1 ANKRD1 MARCKS SLC25A37 FTL SEC61G
HSP90B1 RPS15 FAM162A PKM RPS12 IFIT2 H3-3B YWHAB MYL12B EIF5B POTEF RPL35 RPS21 IFIH1 RPL19 RPL9 RPS14 S100A4 RPS16 S100A6 RPL38 EEF2 RPLP0 RPL27A RPS23
TXNRD1 TOMM20 JPT1 PRDX1 SDC4 HMGB1 ATP5F1E SERF2 CRIM1 RACK1 CELF1 RPL27 IER3 RPS27A BSG EGR1 CD81 NAMPT PFN1 GABARAPL2 RPS29 GNAI2 RPL11 LUC7L3 HSPB1
